# ZNF483

Organism: Homo sapiens
Source: CM4AI KOLF21J CRISPRi Gene Perturbation Atlas, Harmonizome

Up-regulated genes (195):
ABCA8 ABLIM2 ACBD6 ACSM5 ADAM18 ADAMTS17 ADGRA1 ADGRF1 ADGRF5 AGR2 AKR1B15 AMPD1 ANKFY1 APPL1 ASB4 AVPR1B AWAT1 B4GALNT2 BEST3 C1orf162 C1orf185 C1orf216 C1QTNF12 C3orf85 C4BPA
C4orf17 C6 C9 CAD CAPN14 CAPN3 CAPSL CARD18 CARD19 CCDC190 CCDC198 CDA CDH20 CIST1 CLEC4E CLIC5 CLRN2 CLSTN2 COXFA4L2 CREB3L3 CRH CRYAA CRYBB2 CRYGS CSTF1
CTSK DHH DIPK1C DTYMK DYTN EBLN1 ETNK1 FAH FAM184B FAM25C FBXO47 FCN3 FMO4 FNDC8 FOLR2 FRRS1L GABRB3 GAGE10 GALNTL5 GARIN6 GCSAM GGTA1 GLT1D1 GLT6D1 GOLGA6D
GRIFIN GSDMA H4C15 HBZ HDAC4 HHEX HMGCS2 HMX1 HSPB9 IFNE IL17B IL19 ILK INHBB IRX4 KCNE4 KCNF1 KCNJ9 KIF26B KL KRI1 LCN12 LGI4 LILRB5 LOC107986837
LRRC71 LUZP4 LY86 MAB21L1 MAGEB17 MAGEB3 MAP1LC3C MAP3K20 MEIG1 MESD MS4A5 MSLN MTHFD2L MUC15 MYMK NEU4 NEUROD4 NGLY1 NLK NOA1 NOG NPY2R NREP NSL1 NXPH4
OCM OLFM4 ONECUT3 OR10AG1 OR2A1 OR51A7 OR51G2 P2RX6 P2RY6 PADI6 PATE1 PCARE PCDH8 PCDHB11 PDHX PGAM4 PGC PHACTR3 PIK3R4 PLEKHS1 PLGLB2 PLXNB3 PMCH PRIMA1 PRPH
PUS3 R3HDM2 RBM7 RD3 REELD1 REG1A RGS4 RPS6 SARS2 SH3TC1 SLAMF1 SLC22A13 SLC35A4 SLC35F2 SLC35G3 SLC35G5 SLC39A8 SLC6A4 SLC7A4 SPACA4 SPDYE18 SPEGNB SPEM2 SPINK14 SPRR1B
STAP1 SYNE3 TACR2 TBC1D10C TBX10 TBX18 TBX20 TBX6 TMEM121 TMEM225 TPTE TRIM26 TRIM50 TRPM8 UBE2U ULBP1 XCR1 XKR3 ZAR1 ZC3H11B
